Organism: Homo sapiens
Source: BioGRID ORCS
Library: Bassik Human CRISPR Knockout Library (CRISPRn, knockout, Cas9)
Format: Pool, positive and negative selection
Genes scored: 20531
Analysis: CasTLE
Study: Kamber RA (2021), PMID 34497417

Hits (90):
- CD47 (CD47 molecule): CasTLE Score 338
- GNE (glucosamine (UDP-N-acetyl)-2-epimerase/N-acetylmannosamine kinase): CasTLE Score 320
- CMAS (cytidine monophosphate N-acetylneuraminic acid synthetase): CasTLE Score 249
- NANS (N-acetylneuraminate synthase): CasTLE Score 175
- C1GALT1C1 (C1GALT1 specific chaperone 1): CasTLE Score 158
- QPCTL (glutaminyl-peptide cyclotransferase like): CasTLE Score 147
- SLC35A1 (solute carrier family 35 member A1): CasTLE Score 145
- MS4A1 (membrane spanning 4-domains A1): CasTLE Score 144
- CAB39 (calcium binding protein 39): CasTLE Score 118
- UBE2D3 (ubiquitin conjugating enzyme E2 D3): CasTLE Score 115
- ARID1A (AT-rich interaction domain 1A): CasTLE Score 106
- PDCD10 (programmed cell death 10): CasTLE Score 91.9
- C1GALT1 (core 1 synthase, glycoprotein-N-acetylgalactosamine 3-beta-galactosyltransferase 1): CasTLE Score 82.4
- PTEN (phosphatase and tensin homolog): CasTLE Score 81.3
- APMAP (adipocyte plasma membrane associated protein): CasTLE Score 80.7
- RTN4IP1 (reticulon 4 interacting protein 1): CasTLE Score 75.9
- AIFM1 (apoptosis inducing factor mitochondria associated 1): CasTLE Score 69.8
- FDX1 (ferredoxin 1): CasTLE Score 69.4
- NDUFA1 (NADH:ubiquinone oxidoreductase subunit A1): CasTLE Score 67
- GTPBP6 (GTP binding protein 6): CasTLE Score 65.2
- NDUFS8 (NADH:ubiquinone oxidoreductase core subunit S8): CasTLE Score 63.5
- SMARCC1 (SWI/SNF related BAF chromatin remodeling complex subunit C1): CasTLE Score 61.5
- TACO1 (translational activator of cytochrome c oxidase I): CasTLE Score 60.1
- CMC1 (C-X9-C motif containing 1): CasTLE Score 58.9
- DMAC2 (distal membrane arm assembly component 2): CasTLE Score 56.7
- SLC39A9 (solute carrier family 39 member 9): CasTLE Score 56.4
- SS18 (SS18 subunit of BAF chromatin remodeling complex): CasTLE Score 55.2
- CHMP1A (charged multivesicular body protein 1A): CasTLE Score 55
- GRSF1 (G-rich RNA sequence binding factor 1): CasTLE Score 54.5
- NDUFAF8 (NADH:ubiquinone oxidoreductase complex assembly factor 8): CasTLE Score 53.1
- NDUFAF7 (NADH:ubiquinone oxidoreductase complex assembly factor 7): CasTLE Score 52.3
- PDE12 (phosphodiesterase 12): CasTLE Score 52.2
- UQCC1 (ubiquinol-cytochrome c reductase complex assembly factor 1): CasTLE Score 51.2
- NDUFAF5 (NADH:ubiquinone oxidoreductase complex assembly factor 5): CasTLE Score 49.4
- HIGD2A (HIG1 hypoxia inducible domain family member 2A): CasTLE Score 49.1
- NDUFB9 (NADH:ubiquinone oxidoreductase subunit B9): CasTLE Score 48.1
- MECR (mitochondrial trans-2-enoyl-CoA reductase): CasTLE Score 47.1
- WDR1 (WD repeat domain 1): CasTLE Score 44.8
- COX18 (cytochrome c oxidase assembly factor COX18): CasTLE Score 44.5
- RHOH (ras homolog family member H): CasTLE Score 44.3
- HMGB1 (high mobility group box 1): CasTLE Score 44
- SLC25A1 (solute carrier family 25 member 1): CasTLE Score 43.7
- NDUFS6 (NADH:ubiquinone oxidoreductase subunit S6): CasTLE Score 43.3
- FOXO1 (forkhead box O1): CasTLE Score 43.2
- DMAC1 (distal membrane arm assembly component 1): CasTLE Score 42.9
- HMGB2 (high mobility group box 2): CasTLE Score 42.2
- CS (citrate synthase): CasTLE Score 42.1
- POU2F2 (POU class 2 homeobox 2): CasTLE Score 41.9
- ADAM10 (ADAM metallopeptidase domain 10): CasTLE Score 41.7
- NDUFB6 (NADH:ubiquinone oxidoreductase subunit B6): CasTLE Score 41.6
- MTIF3 (mitochondrial translational initiation factor 3): CasTLE Score 40.5
- MTO1 (mitochondrial tRNA translation optimization 1): CasTLE Score 40.2
- UBR4 (ubiquitin protein ligase E3 component n-recognin 4): CasTLE Score 39.9
- NDUFB4 (NADH:ubiquinone oxidoreductase subunit B4): CasTLE Score 38.8
- LIPT2 (lipoyl(octanoyl) transferase 2): CasTLE Score 38
- ARHGAP45 (Rho GTPase activating protein 45): CasTLE Score 37
- YBEY (ybeY metalloendoribonuclease): CasTLE Score 36.7
- ALAD (aminolevulinate dehydratase): CasTLE Score 36
- NXT1 (nuclear transport factor 2 like export factor 1): CasTLE Score 35.8
- OTUB1 (OTU deubiquitinase, ubiquitin aldehyde binding 1): CasTLE Score 35.2
- NDUFV1 (NADH:ubiquinone oxidoreductase core subunit V1): CasTLE Score 35.1
- GTPBP3 (GTP binding protein 3, mitochondrial): CasTLE Score 34.8
- NUBPL (NUBP iron-sulfur cluster assembly factor, mitochondrial): CasTLE Score 34.1
- NDUFS2 (NADH:ubiquinone oxidoreductase core subunit S2): CasTLE Score 34
- NDUFB11 (NADH:ubiquinone oxidoreductase subunit B11): CasTLE Score 33.6
- LDB1 (LIM domain binding 1): CasTLE Score 33.4
- SAMD4B (sterile alpha motif domain containing 4B): CasTLE Score 32.8
- FNDC10 (fibronectin type III domain containing 10): CasTLE Score 32.5
- ZBTB7A (zinc finger and BTB domain containing 7A): CasTLE Score 31.9
- TIMMDC1 (translocase of inner mitochondrial membrane domain containing 1): CasTLE Score 31.6
- STK4 (serine/threonine kinase 4): CasTLE Score 31.4
- STARD7 (StAR related lipid transfer domain containing 7): CasTLE Score 30.9
- AP000721.4: CasTLE Score 30.9
- NFIA (nuclear factor I A): CasTLE Score 30.6
- UBE2K (ubiquitin conjugating enzyme E2 K): CasTLE Score 30.4
- VPS37A (VPS37A subunit of ESCRT-I): CasTLE Score 30.3
- NDUFA9 (NADH:ubiquinone oxidoreductase subunit A9): CasTLE Score 30.2
- COX5B (cytochrome c oxidase subunit 5B): CasTLE Score 29.8
- ELOVL1 (ELOVL fatty acid elongase 1): CasTLE Score 29.8
- NDUFA8 (NADH:ubiquinone oxidoreductase subunit A8): CasTLE Score 29.8
- PTPRC (protein tyrosine phosphatase receptor type C): CasTLE Score 29.2
- ACTB (actin beta): CasTLE Score 29.1
- NDUFAF3 (NADH:ubiquinone oxidoreductase complex assembly factor 3): CasTLE Score 29.1
- NDUFC1 (NADH:ubiquinone oxidoreductase subunit C1): CasTLE Score 28.9
- HMBS (hydroxymethylbilane synthase): CasTLE Score 28.9
- ARID1B (AT-rich interaction domain 1B): CasTLE Score 28.8
- TMEM38B (transmembrane protein 38B): CasTLE Score 28.2
- SPI1 (Spi-1 proto-oncogene): CasTLE Score 28.2
- NDUFS7 (NADH:ubiquinone oxidoreductase core subunit S7): CasTLE Score 27.8
- PRKCD (protein kinase C delta): CasTLE Score 27.5

Screen: Regulators of cancer response to antibody-dependent cellular phagocytosis (ADCP) in Ramos, J774 macrophages; anti-CD20
KO of hit genes results in increased sensitivity of cancer cells to antibody-dependent killing by macrophages (negative Castle effect) or decreased sensitivity to antibody-dependent killing by macrophages (positive Castle effect)
Cells: Ramos (Burkitt Lymphoma Cell Line)
Setup: Other, 8 Days, J774 macrophages; anti-CD20
Phenotype: cell proliferation
